Organism: Homo sapiens
Source: Enrichr library LINCS L1000 Chem Pert
Set type: genes differentially expressed after treatment with a drug or compound
Resource: https://clue.io/

Up-regulated or higher (106):
NALF1, CACYBP, APMAP, CDC40, HSPG2, VAV3, C1QB, ARHGEF3, DYNLT1, DDX28, INVS, CPN2, ARID1A, SMC1A, PMM2, EIF1AX, CEP76, CACNG4, GULP1, CEP72, HIC2, CACNB2, UBE2C, NFATC3, FAM149B1,
CDC14B, AKT3, SYTL2, GABRG2, ABCA6, C1QA, HLF, FOXC2, BCL2L10, IL17RC, DNAI2, PRPF18, IGFBP1, CACNG5, APOE, BCL6, GYS1, C5, NUDT21, DDIT4, NFIB, LAP3, DTL, CENPS, ALG12,
HNF4G, BHMT, UBQLN2, EPHA3, ADH5, RNF34, STUM, ASIC2, SORBS3, HDC, INTS3, NOTCH1, SH3BP5, CLN8, BATF, REEP5, ATG9A, DICER1, CAPZA2, ARHGEF15, EPS8L1, RBMX, EP400, PTK2B, CREB1,
TBC1D9B, LAMC3, ARID5B, FGF5, ESYT1, UTP14A, COPZ2, ZNF586, CCR9, ST8SIA3, PTPRC, ACSF2, DHRS12, HOMER2, HLA-DRA, NAXD, ASPN, ATXN2L, MVB12B, HEBP1, HLTF, CREB3L1, XK, ITPR1, CD44,
AASS, TCERG1, CCND2, DSG2, ARIH1, ABCA5

Down-regulated or lower (19):
- NPAS2 (neuronal PAS domain protein 2)
- ADAMTS2 (ADAM metallopeptidase with thrombospondin type 1 motif 2)
- DCTN5 (dynactin subunit 5)
- PAK6 (p21 (RAC1) activated kinase 6)
- ADCY9 (adenylate cyclase 9)
- AMBN (ameloblastin)
- AURKA (aurora kinase A)
- EGFR (epidermal growth factor receptor)
- B4GALT7 (beta-1,4-galactosyltransferase 7)
- LHX1 (LIM homeobox 1)
- BEX4 (brain expressed X-linked 4)
- DAXX (death domain associated protein)
- H1-1 (H1.1 linker histone, cluster member)
- CADM4 (cell adhesion molecule 4)
- FAM120A (family with sequence similarity 120 member A)
- EHD1 (EH domain containing 1)
- DHRS2 (dehydrogenase/reductase 2)
- ZNF83 (zinc finger protein 83)
- PRB1 (proline rich protein BstNI subfamily 1)

Gene list: CPC017 HT29 6H-ryuvidine-10.0
